BRD-K58679021_-666_A375_6.0_h_10.0_um
Homo sapiens, Harmonizome dataset LINCS L1000 CMAP Signatures of Differentially Expressed Genes for Small Molecules

Set type: small molecule perturbation
Association: gene-small molecule associations by differential expression of gene following small molecule perturbation
Measurement: gene expression by L1000 assay

Increased expression (41):
1060P11.3, PLAGL1, IFITM1, FOLR1, IGFBP4, ADIRF, FABP7, IGKV1-5, DKK1, BBX, ADH1B, PRKCQ, COL4A6, RRAGD, DHRS2, CDKN2C, IGKV4-1, COL18A1, PPIC, CRIM1, AMDHD2, AXL, COL4A5, LAMP3, IGHD,
JCHAIN, CTSZ, PEG3, IGKC, CA12, CCN3, ANO10, VCAM1, SLC47A1, THBS1, TRA2A, XIST, NOL3, IGKV3-20, ZBTB20, IGLV2-23

Decreased expression (27):
ACSL3 ANP32A ATF5 ATP1B1 AZGP1 BAG3 CDC42 CHAC1 CLPTM1 CXADR EPB41L4B FXYD3 GPX2 GRB7 HACD3 IL17RB LDLR NDUFA13 PAM PDHX PHLDA2 PRSS8 PSMG1 RAD23B RND3
RNF128 TJP2
